CPC018 HEPG2 6H-BRD-A40431293-10.0
Homo sapiens, Enrichr library LINCS L1000 Chem Pert

Set type: genes differentially expressed after treatment with a drug or compound
Resource: https://clue.io/

Up-regulated or higher (91):
- A4GALT (alpha 1,4-galactosyltransferase (P1PK blood group))
- ACO2 (aconitase 2)
- ACTL7B (actin like 7B)
- ADAM11 (ADAM metallopeptidase domain 11)
- ADH5 (alcohol dehydrogenase 5 (class III), chi polypeptide)
- AKAP13 (A-kinase anchoring protein 13)
- AKAP8L (A-kinase anchoring protein 8 like)
- AKAP9 (A-kinase anchoring protein 9)
- ANGPT2 (angiopoietin 2)
- ANXA2P1 (annexin A2 pseudogene 1)
- AQP1 (aquaporin 1 (Colton blood group))
- ATP11A (ATPase phospholipid transporting 11A)
- ATP11B (ATPase phospholipid transporting 11B (putative))
- BSPRY (B-box and SPRY domain containing)
- C11orf71 (chromosome 11 open reading frame 71)
- C5 (complement C5)
- CAPN10 (calpain 10)
- CASP6 (caspase 6)
- CCDC59 (coiled-coil domain containing 59)
- CCL25 (C-C motif chemokine ligand 25)
- CD40 (CD40 molecule)
- CD44 (CD44 molecule (IN blood group))
- CDKN2A (cyclin dependent kinase inhibitor 2A)
- CENPC (centromere protein C)
- CENPN (centromere protein N)
- CFH (complement factor H)
- CILP (cartilage intermediate layer protein)
- CPSF6 (cleavage and polyadenylation specific factor 6)
- CRHR1 (corticotropin releasing hormone receptor 1)
- CRYGB (crystallin gamma B)
- CRYGC (crystallin gamma C)
- CYLD (CYLD lysine 63 deubiquitinase)
- DDX28 (DEAD-box helicase 28)
- DICER1 (dicer 1, ribonuclease III)
- DPM2 (dolichyl-phosphate mannosyltransferase subunit 2, regulatory)
- ELL (elongation factor for RNA polymerase II)
- EN1 (engrailed homeobox 1)
- EPB41L2 (erythrocyte membrane protein band 4.1 like 2)
- ERG (ETS transcription factor ERG)
- FAM120A (family with sequence similarity 120 member A)
- FAM131B (family with sequence similarity 131 member B)
- FBL (fibrillarin rRNA 2'-O-methyltransferase)
- FBXL12 (F-box and leucine rich repeat protein 12)
- FCGR2A (Fc gamma receptor IIa)
- FN1 (fibronectin 1)
- FOSL2 (FOS like 2, AP-1 transcription factor subunit)
- FUBP1 (far upstream element binding protein 1)
- GABRB3 (gamma-aminobutyric acid type A receptor subunit beta3)
- GNB2 (G protein subunit beta 2)
- GOLGA2 (golgin A2)
- GULP1 (GULP PTB domain containing engulfment adaptor 1)
- H4C4 (H4 clustered histone 4)
- HCFC2 (host cell factor C2)
- HEMK1 (HemK methyltransferase 1, mitochondrial release factors N(5)-glutamine)
- HIGD2A (HIG1 hypoxia inducible domain family member 2A)
- HNF4G (hepatocyte nuclear factor 4 gamma)
- HSD17B11 (hydroxysteroid 17-beta dehydrogenase 11)
- HSP90B1 (heat shock protein 90 beta family member 1)
- HSPH1 (heat shock protein family H (Hsp110) member 1)
- IGFBP1 (insulin like growth factor binding protein 1)
- IGHM (immunoglobulin heavy constant mu)
- ISOC1 (isochorismatase domain containing 1)
- ITGA4 (integrin subunit alpha 4)
- ITPR1 (inositol 1,4,5-trisphosphate receptor type 1)
- JPT2 (Jupiter microtubule associated homolog 2)
- KIF15 (kinesin family member 15)
- KIF5C (kinesin family member 5C)
- KLHL26 (kelch like family member 26)
- LGI1 (leucine rich glioma inactivated 1)
- LOXL1 (lysyl oxidase like 1)
- MELK (maternal embryonic leucine zipper kinase)
- NOX4 (NADPH oxidase 4)
- NREP (neuronal regeneration related protein)
- OGFOD3 (2-oxoglutarate and iron dependent oxygenase domain containing 3)
- PCGF2 (polycomb group ring finger 2)
- PHGDH (phosphoglycerate dehydrogenase)
- PKP3 (plakophilin 3)
- PRCP (prolylcarboxypeptidase)
- PRKAG2 (protein kinase AMP-activated non-catalytic subunit gamma 2)
- PTK2B (protein tyrosine kinase 2 beta)
- RITA1 (RBPJ interacting and tubulin associated 1)
- SH3BP5 (SH3 domain binding protein 5)
- SLC37A4 (solute carrier family 37 member 4)
- SORBS3 (sorbin and SH3 domain containing 3)
- TJAP1 (tight junction associated protein 1)
- TMEM97 (transmembrane protein 97)
- TRAPPC3 (trafficking protein particle complex subunit 3)
- UBQLN2 (ubiquilin 2)
- VWA7 (von Willebrand factor A domain containing 7)
- ZNF586 (zinc finger protein 586)
- ZSWIM1 (zinc finger SWIM-type containing 1)

Down-regulated or lower (47):
- ABCC6 (ATP binding cassette subfamily C member 6)
- ACRV1 (acrosomal vesicle protein 1)
- ADAR (adenosine deaminase RNA specific)
- ADCY9 (adenylate cyclase 9)
- ARHGAP28 (Rho GTPase activating protein 28)
- ATOSB (atos homolog B)
- ATXN10 (ataxin 10)
- BBS4 (Bardet-Biedl syndrome 4)
- BDH2 (3-hydroxybutyrate dehydrogenase 2)
- BMAL1 (basic helix-loop-helix ARNT like 1)
- CABIN1 (calcineurin binding protein 1)
- CD3E (CD3 epsilon subunit of T-cell receptor complex)
- CEP164 (centrosomal protein 164)
- COG7 (component of oligomeric golgi complex 7)
- COLGALT2 (collagen beta(1-O)galactosyltransferase 2)
- CRYZ (crystallin zeta)
- CSTF1 (cleavage stimulation factor subunit 1)
- DCAF8 (DDB1 and CUL4 associated factor 8)
- DCTN1 (dynactin subunit 1)
- DMPK (DM1 protein kinase)
- DPYSL4 (dihydropyrimidinase like 4)
- DSP (desmoplakin)
- EIF3H (eukaryotic translation initiation factor 3 subunit H)
- EIF5B (eukaryotic translation initiation factor 5B)
- EPB41L1 (erythrocyte membrane protein band 4.1 like 1)
- FAT1 (FAT atypical cadherin 1)
- FBN1 (fibrillin 1)
- FRMD4A (FERM domain containing 4A)
- GATA3 (GATA binding protein 3)
- GFAP (glial fibrillary acidic protein)
- HOOK2 (hook microtubule tethering protein 2)
- IFT81 (intraflagellar transport 81)
- IGFALS (insulin like growth factor binding protein acid labile subunit)
- LHX2 (LIM homeobox 2)
- MTCL1 (microtubule crosslinking factor 1)
- NMT1 (N-myristoyltransferase 1)
- NRAS (NRAS proto-oncogene, GTPase)
- NRSN2 (neurensin 2)
- P2RY14 (purinergic receptor P2Y14)
- P2RY2 (purinergic receptor P2Y2)
- PAK6 (p21 (RAC1) activated kinase 6)
- PLEKHH3 (pleckstrin homology, MyTH4 and FERM domain containing H3)
- RAB13 (RAB13, member RAS oncogene family)
- RXYLT1 (ribitol xylosyltransferase 1)
- SHTN1 (shootin 1)
- TJP1 (tight junction protein 1)
- UBR5 (ubiquitin protein ligase E3 component n-recognin 5)
